Organism: Homo sapiens
Source: Enrichr library LINCS L1000 Chem Pert
Set type: genes differentially expressed after treatment with a drug or compound
Resource: https://clue.io/

Up-regulated or higher (97):
ACTG1, ALDH9A1, ALDOA, AMT, AMZ2, ANKRD12, APEH, ARHGEF3, ARPC2, ATP2C1, ATP6V0E1, BAHCC1, BCR, BLK, BNC2, BSPRY, C11ORF48, CAV2, CCDC25, CCHCR1, CCKAR, CCL19, CCL25, CCR3, CCR9,
CD6, CD81, CDC14B, CDHR1, CDV3, CEP72, CGREF1, CLEC1B, CLEC2B, CLN3, COPZ2, CORO1A, CRBN, CTBP1, CYLD, DENR, DICER1, DNAJC9, DNASE1L1, DPYSL3, DSG2, ELAC2, ENPP1, EP300, EPS8,
ERLIN1, FAM149B1, FOXJ2, GARRE1, GJB5, GMPPA, GNAI2, GOLGB1, HCG4B, HLF, HLTF, HNRNPH2, HSP90B1, HSPH1, ITGB3, JMJD7, KCND3, KLHL21, KRT12, KXD1, LHX2, LOC644450, LYRM1, MELK, MPC2,
MPIG6B, NPBWR2, NPRL2, NR2F6, NREP, OGG1, PHGDH, PLXNA1, PMP22, PMPCA, PNLIPRP2, PTK2B, RAP1GAP, RARB, RFC2, RPAP1, SH3BP5, ST3GAL6, STIMATE, TMCO1, ZFP36, ZNF586

Down-regulated or lower (84):
ZNF93, CCR1, LIG3, BRD3OS, ZNF362, LEPR, ASPN, TM4SF1, ATP2A3, HTR3A, IQCH, BLNK, NPM1, ITPR1, HMBS, NFIB, TIMM9, TIMM22, ZNF862, AKIRIN2-AS1, BLOC1S1, MFNG, ZSCAN12, PTPN13, ADCK2,
OR10J1, ZNF839, LMX1B, ZZEF1, NPRL3, RTN3, POLR1HASP, BTBD7, ZNHIT1, ZPBP, AKR1A1, FPGS, ZSCAN16, MOG, ANAPC5, ZRSR2, TOX4, PRKX, DKFZP434A062, HESX1, BAZ2A, ZNF84, TOR1AIP1, DUSP7, ZNF10,
BIN3-IT1, ITCH, ZNF274, CLCNKB, IGSF3, GAL, ZNRF4, DOCK6, PRKG1, EPHX2, PTPRK, CAPRIN1, SPAG7, KCND3, RASA1, NRG1, ZYX, HUS1, INHBE, COCH, MARS1, BCAR3, P2RY13, ZFAND5, TAF7L,
ZP2, ITGBL1, IMPG1, SHTN1, AKTIP, CNOT4, NRP1, CAPNS1, ZKSCAN4

Gene list: CPC020 HCC515 6H-BRD-A83124583-10.0
